Set: CPC020 A375 6H-BRD-A64479082-10.0
Species: Homo sapiens
Database: Enrichr library LINCS L1000 Chem Pert
Set type: genes differentially expressed after treatment with a drug or compound
Resource: https://clue.io/

Up-regulated or higher (5):
CEP97, INVS, PTK2B, PTPN21, RNF34

Down-regulated or lower (2):
AP1S2, PLSCR1
